Gene list: Fluvoxamine_SW 1271
Species: Homo sapiens
Database: Harmonizome dataset Tahoe Therapeutics Tahoe 100M Perturbation Atlas
Description: Fluvoxamine perturbation in SW 1271 cell line (Tahoe Therapeutics)
Set type: drug perturbation
Association: gene-drug perturbation associations by differential expression of gene following drug perturbation
Measurement: gene expression by RNA-seq

Increased expression (100):
NUP58 MIS18BP1 MKI67 HJURP SMAD3 MYH9 NAV2 TUBB DERA TBC1D5 HELZ TENT4A GIGYF2 FLNA CHD7 CKAP2L CEP250 CKAP5 PBX3 BRD8 DNER CKAP2 ATP13A3 IGFBP3 CDYL
ANLN HMMR TOP2A PPIL4 MSN FBXL5 MLLT10 YAP1 SEC24A WDPCP PANX1 NGLY1 RBM26 SPAG5 CEP70 GFPT1 NUMA1 TBK1 SGO2 FUBP1 PDE4D SLC35F5 ANKRD36 FUBP3 AFTPH
YEATS2 CENPE SYNGAP1 PRKAA1 ZBTB10 TTC28 AFDN FAM168A SHB RNF145 MED17 TPM3 RPL3 TBC1D23 UBAC2 CAPRIN1 COPG1 SEC23A NEK6 STAT1 POM121 DIDO1 TRIO CCNG2 TET3
DMXL2 BUB1 TPX2 DOT1L SEPTIN2 NCAPD2 CDC42SE2 ABL1 NCKAP1 UBE2O FHIP1A LMNB1 DLGAP5 DHX15 AURKA RNF40 KDM1A CNOT1 APOLD1 KMT2E SRP54 SMC3 NONO KIF3A H1-4

Decreased expression (100):
- GAPDH (glyceraldehyde-3-phosphate dehydrogenase)
- HSP90B1 (heat shock protein 90 beta family member 1)
- VIM (vimentin)
- TPT1 (tumor protein, translationally-controlled 1)
- TMSB10 (thymosin beta 10)
- PTMA (prothymosin alpha)
- HSPA5 (heat shock protein family A (Hsp70) member 5)
- LDHA (lactate dehydrogenase A)
- ZSWIM6 (zinc finger SWIM-type containing 6)
- HMGA2 (high mobility group AT-hook 2)
- SLC38A2 (solute carrier family 38 member 2)
- PLOD2 (procollagen-lysine,2-oxoglutarate 5-dioxygenase 2)
- SERPINE2 (serpin family E member 2)
- AHNAK (AHNAK nucleoprotein)
- PRKCA (protein kinase C alpha)
- INTS6 (integrator complex subunit 6)
- CANX (calnexin)
- ANXA2 (annexin A2)
- CD44 (CD44 molecule (IN blood group))
- ARPC2 (actin related protein 2/3 complex subunit 2)
- POTEF (POTE ankyrin domain family member F)
- RAI14 (retinoic acid induced 14)
- SDC4 (syndecan 4)
- PNRC1 (proline rich nuclear receptor coactivator 1)
- ENO1 (enolase 1)
- S100A10 (S100 calcium binding protein A10)
- GNAS (GNAS complex locus)
- CALM1 (calmodulin 1)
- NEDD4 (NEDD4 E3 ubiquitin protein ligase)
- ZC3HAV1 (zinc finger CCCH-type containing, antiviral 1)
- RIGI (RNA sensor RIG-I)
- KTN1 (kinectin 1)
- MTHFD1L (methylenetetrahydrofolate dehydrogenase (NADP+ dependent) 1 like)
- NF1 (neurofibromin 1)
- SH3KBP1 (SH3 domain containing kinase binding protein 1)
- RPLP1 (ribosomal protein lateral stalk subunit P1)
- SLC25A37 (solute carrier family 25 member 37)
- ASPH (aspartate beta-hydroxylase)
- BZW1 (basic leucine zipper and W2 domains 1)
- UBC (ubiquitin C)
- SQSTM1 (sequestosome 1)
- RPS8 (ribosomal protein S8)
- S100A9 (S100 calcium binding protein A9)
- HSP90AB1 (heat shock protein 90 alpha family class B member 1)
- PKM (pyruvate kinase M1/2)
- ITGA2 (integrin subunit alpha 2)
- ZBTB20 (zinc finger and BTB domain containing 20)
- ACTG1 (actin gamma 1)
- NUFIP2 (nuclear FMR1 interacting protein 2)
- TM4SF1 (transmembrane 4 L six family member 1)
- ANGPTL4 (angiopoietin like 4)
- RPL31 (ribosomal protein L31)
- DCBLD2 (discoidin, CUB and LCCL domain containing 2)
- PMEPA1 (prostate transmembrane protein, androgen induced 1)
- CD55 (CD55 molecule (Cromer blood group))
- SETX (senataxin)
- HNRNPC (heterogeneous nuclear ribonucleoprotein C)
- EGR1 (early growth response 1)
- KCNMA1 (potassium calcium-activated channel subfamily M alpha 1)
- ERO1A (endoplasmic reticulum oxidoreductase 1 alpha)
- RTN4 (reticulon 4)
- BMPR2 (bone morphogenetic protein receptor type 2)
- RPLP0 (ribosomal protein lateral stalk subunit P0)
- DST (dystonin)
- TAOK1 (TAO kinase 1)
- NT5E (5'-nucleotidase ecto)
- RPS27A (ribosomal protein S27a)
- ERC2 (ELKS/RAB6-interacting/CAST family member 2)
- PODXL (podocalyxin like)
- PABPC1 (poly(A) binding protein cytoplasmic 1)
- B2M (beta-2-microglobulin)
- PRRC2C (proline rich coiled-coil 2C)
- ATM (ATM serine/threonine kinase)
- FTL (ferritin light chain)
- RPS6 (ribosomal protein S6)
- RPL34 (ribosomal protein L34)
- SDCCAG8 (SHH signaling and ciliogenesis regulator SDCCAG8)
- CAVIN1 (caveolae associated protein 1)
- EIF1 (eukaryotic translation initiation factor 1)
- FLNB (filamin B)
- MYO9A (myosin IXA)
- BIRC6 (baculoviral IAP repeat containing 6)
- SPDYA (speedy/RINGO cell cycle regulator family member A)
- EXT1 (exostosin glycosyltransferase 1)
- BIRC3 (baculoviral IAP repeat containing 3)
- RPL35A (ribosomal protein L35a)
- MT2A (metallothionein 2A)
- RALY (RALY heterogeneous nuclear ribonucleoprotein)
- TPI1 (triosephosphate isomerase 1)
- GLS2 (glutaminase 2)
- TIMP2 (TIMP metallopeptidase inhibitor 2)
- RPS3 (ribosomal protein S3)
- LRRFIP1 (LRR binding FLII interacting protein 1)
- SVIL (supervillin)
- TAF1D (TATA-box binding protein associated factor, RNA polymerase I subunit D)
- IQGAP1 (IQ motif containing GTPase activating protein 1)
- MYOF (myoferlin)
- BICD1 (BICD cargo adaptor 1)
- JUN (Jun proto-oncogene, AP-1 transcription factor subunit)
- AKAP12 (A-kinase anchoring protein 12)
